oxacillin staphylococcus aureus; staphylococcus aureus subsp. aureus usa300 gpl1339 gse39627 chdir
Homo sapiens, Enrichr library Drug Perturbations from GEO 2014

Study: GSE39627
Set type: genes differentially expressed after treatment with a drug or compound
Resource: http://www.ncbi.nlm.nih.gov/geo/

Up-regulated or higher (94):
NIRB, SACOL0191, SACOL1944, HOM, UREF, SACOL1066, SACOL0208, SACOL1897, SA1797, NARJ, SACOL2517, HRCA, SACOL1777, CZRA, SACOL1932, SACOL1662, SACOL1457, SACOL1398, SACOL2396, NUOF, SACOL2456, NARI, PROS1, SACOL2436, SACOL1663,
DRP35, SACOL2713, SACOL2722, MECA, SACOL1956, SPSA, LYSA, SACOL1659, SACOL1456, UREG, MURAB, POLK, SACOL2302, UREE, SACOL2518, SACOL1009, SAV1976, SACOL0967, SACOL1306, SA1788, UREA, SACOL1059, FNBA, SA1803, SAV1979,
UREB, SACOL1658, SACOL2315, RECU, SAV1977, SAV1991, UPPS, SA1256, VRAR, CYDA, CCRB, TCAA, SAV1975, SACOL0710, URED, NIRD, SACOL1455, SAV1985, SACOL1661, SACOL1945, SACOL2452, SA1804, SACOL2453, SACOL1526, SPSB,
CDSA, SACOL1187, SACOL1186, SACOL1660, GUAC, SACOL1373, BETB, SACOL0433, FER, SACOL0692, VRAS, SACOL2121, SA1801, CYDB, HSPE1, SACOL1705, NARH, SA1795, UREC
